# NELL2

Organism: Homo sapiens
Source: Harmonizome dataset LINCS L1000 CMAP CRISPR Knockout Consensus Signatures
Set type: gene perturbation
Association: gene-gene associations by differential expression of gene A following perturbation of gene B
Measurement: gene expression by L1000 assay

NEL-like 2 (chicken). The protein encoded by this gene is a glycoprotein containing several von Willebrand factor C domains and epidermal growth factor (EGF)-like domains. The encoded protein acts as a homotrimer and is found in the cytoplasm. Several variants encoding a few different isoforms exist, and at least one isoform appears to be a secreted protein. Studies in mouse suggest that this protein plays a role in neural cell growth and differentiation as well as in oncogenesis. [provided by RefSeq, Feb 2009] (NCBI Entrez Gene Database, 4753)

Increased expression (249):
DNAJA3, RRAGA, PAN2, FKBP11, KRT14, PACSIN2, SLC6A8, TGM2, CHAC1, XIC, PILRB, CHI3L1, MPHOSPH8, PLXNB2, CXCL13, WASHC4, CAV1, HP, CD81, GANAB, CROCCP2, ACTN1, MICAL2, ITGA3, PDHX,
RXRA, GARS1, NUSAP1, GPNMB, SLC2A1, CAV2, OPN3, PKD2, TLE1, ATP2B4, CD40, YTHDF1, FIS1, HCRT, PLBD1, TRIB2, GBA1LP, CYP2C8, MYBL1, TARP, KANK1, PIEZO1, COG7, S100A8, SULT2A1,
HPS4, GNA11, MICALL1, CLGN, GALNT1, C9, CTNND1, PDGFC, ASNS, CP, LYST, CNN3, OSBPL2, PXDN, CYP2E1, FGA, TMEM45A, MAGEA3, SH3GLB2, SIRT3, FGB, SMAD7, KLHDC10, FGG, TFAP2C,
APOC3, SH3BGRL, IGLL1, CRISP3, CXCL9, G6PD, CRP, ARG1, NEAT1, PLK2, LAMP1, NPIPA1, BCL2L1, AMIGO2, TENT4A, RNF6, TAF4, MINPP1, CRCT1, TSC2, NOTCH2, AKAP9, LPIN1, SPRED2, SMARCA2,
MARCHF8, GLOD4, TNFAIP2, SMG7, CCL5, MPRIP, BPGM, COL11A1, STK32B, IDO1, MAGED1, LEF1, BSG, SLC38A4, MORC2, TMEM259, ULK1, SMARCA4, ANKRD17, KRT15, STK26, NPIPB3, ACADVL, PRTN3, TNS3,
INTS6, PKD1P1, CYP3A4, TGFB1, TLE4, APMAP, NUCB1, BCHE, LTBP2, CDR2, KRT16, KMO, EIF2AK3, VCAM1, MAPKBP1, MIA, HGS, RNF111, SH3TC1, PYGB, MAPK1, CDC42EP3, ITGB4, NAGK, DAPK1,
FBXO9, ZFP36L1, RHOD, AHSP, HPGD, STC2, KAZN, CST6, UBL3, PTK2B, SIN3B, EHBP1L1, NXN, SCN3A, SLC39A14, NBAS, ELANE, CEP135, RUSF1, BCAS3, DSE, NLRP2, SLC16A1, DGKZ, NPTN,
ZNF512B, ORC5, UGT2B4, CSRP2, CEP350, CALCOCO1, CDA, WASF1, RBM38, KAT2B, C1QA, PRSS8, CXCL10, CNPY2, TPD52L1, MSMO1, AKAP11, TRAPPC8, MICAL3, SBF1, ALAS2, NAPA, PAGE4, PRKCA, MPPED2,
SCEL, MINK1, SRD5A1, TPSAB1, TCF7L1, DGKA, NSUN5P1, FAM193B, PI4KA, HBD, CKAP4, MLF2, CSRP3, LTF, AP3D1, OFD1, PFKM, GTF3C2, CLU, RABAC1, LONP1, ATG4B, CAPRIN2, C1QB, SLC7A1,
GALNT14, FAM3C, MOGS, PIK3C2A, SOD2, PIK3CD, TPST2, GZMA, ESF1, PPDPF, CUL1, SLC25A14, CXCL11, FHIP2B, ITSN2, ELOVL4, BCR, TLN1, GLG1, TUT7, GNB2, EPB42, WASL, MIOS

Decreased expression (250):
CXCL14, MAP7, CXCL8, IFIT1, CLEC2B, PTPRN2, SELENOP, DLK1, MEN1, CXADR, TXN, BEX1, TM4SF1, PLAT, LYZ, TFF3, AKR1C3, TSPAN8, OLFM1, MX1, ISG15, PEG3, FCGBP, IFI44, LGALS13,
EVI2A, DACH1, TFF1, TPPP3, ITM2A, OPHN1, SNAP25, DPYSL3, RCAN2, CCN2, TMEM176A, HEY1, MMP3, RAPGEF5, CLIC5, SLC39A8, MX2, ASCL1, HS2ST1, CXCL1, SCD5, DMBT1, ADGRF5, PCSK1, COL3A1,
COL6A3, PSMB3, MAB21L2, LAMP5, LIMCH1, STC1, CEMIP, SPATS2L, IFITM1, RGS5, RNASE1, TXNDC9, DAXX, MXRA5, STAT3, BTK, WFDC1, MAP2K6, CEACAM5, VIL1, HOXC6, ACTA2, THBS4, THBS2, BCAS1,
SPRY1, CLCA1, LAMP3, COL1A2, SPINK4, IFI27, SLC16A6, LGALS4, DOK5, ATP10B, LAMA2, GSTM3, ZDHHC11, ACKR3, CYTIP, ATP1A2, CLDN3, PCOLCE, ATP8A1, HIP1, KLF6, NOX1, NINJ2, SDC2, IL6ST,
ARMCX2, WIF1, GPA33, PODXL, TCTN2, LY86, CLIC1, IFI44L, SYNJ2, PIK3IP1, HSBP1, MYH11, SPON1, MARCKSL1, GMFG, NUDT21, MYBPC1, APLNR, RAB32, MUC2, IL17RB, HNMT, LMO2, ACAT2, A2M,
KCNJ15, RTN2, MTARC1, MGP, SERPINB6, TUBB2A, CDKN2C, CD83, OAS2, EPCAM, INSR, OAS3, PDGFRA, FOXF1, HEG1, GPR183, SATB2, IFIT3, LCP1, F2RL1, KCNJ2, MUC13, FST, SRPX, ARID4A,
ESRP1, CASP10, CILP, ITGA2, SALL2, COLEC12, CALCRL, APOLD1, IL1R1, COX7A1, PELI1, LASP1, LXN, ACSL5, DKK1, NKX2-1, CGA, CLNS1A, OXA1L, FUT8, SLC2A3, GALC, C3AR1, CHGB, BPIFA1,
PLLP, LSM5, SLN, CPE, PADI2, LMCD1, LGALS1, TGFBR3, PDLIM3, LYVE1, MLF1, SUMO3, LRRN3, TSPAN1, NQO1, MCF2L, CH25H, IFI6, GNA14, TPM3, RARRES1, MAL, THBS1, CDH11, ATP1B2,
PTGS2, CXCL3, BHLHE41, AGPS, COX7B, FHOD1, SWAP70, ANOS1, SERPINB1, CREM, FMO1, SAMSN1, ATP5PD, NFU1, DUOX2, AKAP8, GPM6A, THBD, SCAMP1, PLA2G2A, ANK2, FGF1, LRP2, KCNK10, EMP2,
RGS10, DDX60, UQCRB, FAM107A, OTULINL, NOLC1, F2R, MFAP4, BIN1, RUVBL1, DHRS9, NFASC, NREP, PTHLH, LOC283683, B2M, CCNA1, CYBA, RELN, PPARG, BAMBI, TCN1, UQCRH, OAS1, GPC3

Link: https://ncbi.nlm.nih.gov/gene/4753
